Perturbed factor: NCOA3 (DataSet_03_361)
Organism: Homo sapiens
Source: KnockTF
Method: differential expression after knockdown or knockout of a transcription factor or cofactor; direction is not given

Most changed genes, in the source's order (499):
TNNI3K, PON1, POU4F3, PCDHA2, PCDHA4, FUT5, PCDHA8, PCDHA3, PCDHA12, PCDHA13, PCDHA6, SNURF, STON1-GTF2A1L, NTF4, CORT, NT5C1B-RDH14, SLIT1, S1PR3, ZNF677, MYH7B, ASB12, FBN3, AKR1D1, ABHD14A-ACY1, DCDC2,
GLDN, HUNK, TTN, LOH12CR2, KBTBD8, CPNE4, TEKT3, LY75-CD302, ADORA3, LRAT, ATG9B, LINC01554, FBXL22, CFTR, PPIAL4D, TMEM59L, FPGT-TNNI3K, TSSK3, VAV3, TERB1, LRRC4, PAGE2B, LARGE2, CCL2, SLAMF8,
ATP2A1, KCNH3, GALNT14, MGAM, C9orf153, ADAMTS4, AFF2, SV2A, PAX5, HLA-DOA, ACHE, CIDEB, NRXN2, TG, TNFSF12-TNFSF13, CCR5, BCL11A, RAB11FIP4, GLB1L3, CPAMD8, LRRC2, ITGB7, STOX2, FAM182B, CDH23,
DOCK8-AS1, CFHR3, ACSL6, GHRL, CDKL4, TBX4, OOEP, CCDC152, HCN1, SACK1F, DGKB, MAGEC1, TDRD6, PEX5L, YBX2, SLC23A1, MATN4, INPP5D, NEUROD1, GNAT2, CYP3A5, FGF7, ATP2A3, CDHR4, CD38,
JAM2, SYCE1L, NLRP10, OMP, HEY2, TSPAN19, ZIK1, SLC44A3, ABCA13, TMEFF1, BICDL1, KLHL6, LINC01559, PLD5, BEGAIN, ZSCAN4, KCNE4, ITGAX, DRC3, MEI1, SLC35F1, H4C2, C11orf96, LRRC43, ITGA9,
ZIC5, NCOA3, RAB33A, OR2A14, KLRD1, GLI1, CD72, TM4SF18, PPEF1, KCNJ8, DRD2, TEX12, THBS4, SNAI3, ITK, ZNF793, THEMIS, SACK1B, DNAI7, MRC1, GRIA1, ARPC4-TTLL3, PURG, ZBTB32, MEOX1,
ABCA10, ATCAY, CAPNS2, PAPOLB, ASPA, SMPX, GCNT3, TMEM40, RBM14-RBM4, RHCE, NEU4, SNCAIP, SEMA4A, KCNJ11, PAGE2, DACT1, KCNG3, ANKFN1, EPHA6, KLHL32, EFCAB6, THSD7B, HUS1B, TRIM54, LPAR3,
VENTX, LRP1B, ERC2, DNAH7, IL40, RGS16, GLP2R, TAS2R30, LHX3, OR2D2, MASP2, FLACC1, CRB1, STEAP4, SLC16A6, WNK2, ADAM20, NMBR, HPDL, CD52, ERP27, LY6K, DAPP1, RBL1, HPN,
ASB18, LRIT3, RINL, TPPP3, SAMSN1, RASAL3, ADAMTS20, TRPV6, MEIS1, ZNF540, HDX, IGSF9B, KCNH4, AKAP14, LCA5L, HAGHL, KCNMB1, ATF7IP2, INHBE, TBX18, BST1, RPN2, TP53TG3, ENG, ECT2L,
LGR5, MYT1, TFF1, BMP5, GPR158, UNC5B, LCN12, BEX1, ISL1, IGLL1, PKD1L1, FGF14, COL4A3, FA2H, RARB, FPR3, C6orf118, CD36, NOS1, CTSW, ABCG1, CTRL, KRT34, CEACAM16, TAS2R50,
LGR6, FRMD1, STK32A, TLE6, RASSF6, SLC16A1, IGSF10, ST20-AS1, COL11A1, GRB14, KBTBD4, HSD17B2, CP, ERAS, GAS2L2, TUBA3E, SCN2B, CDH15, GFRA3, RAB6B, SDK2, EFHB, VSIG8, CYP7B1, VNN2,
RSPH9, VCAM1, FAM184B, KRT75, TLE2, CYP2W1, DCDC1, TACR2, KRT13, PTGIR, CRMP1, PRDM12, ANKRD30A, SPATA18, SLC44A5, PRRG2, ABCA4, CXXC4, SYK, DLL3, PLPPR3, ACRBP, LY9, ADAMTS8, TBPL2,
ADGRB3, PRR25, GLB1L2, DYNLT2, PPFIA2, NKAIN1, KEL, SERPINF1, CCR2, NDRG2, TP53TG3B, ART4, KRT33B, HIPK4, TRIM17, LRP2, SAMD13, IQCK, MSMP, LCN2, CPLX3, NR5A2, C11orf65, SRGAP3, SULT1B1,
CLEC18C, ALOXE3, PRCD, ZNF483, CBFB, CATSPERG, SEMA6D, S100A1, S100P, AZU1, GNAL, NLRC3, CD247, TMEM266, ST6GALNAC1, PCDHAC2, IL4I1, FAM107A, CADM1, TC2N, MFAP5, MRGPRX3, SLCO4C1, KCNK3, ITGB1BP2,
FILIP1, PTPRC, CACNG7, HRNR, SPATA4, DHH, FMO3, ALPI, KRTAP5-9, ELOVL2, CHRDL2, BEX4, MYH2, IL18R1, GIPC2, RASL10A, PRR29, SLC8A2, SH2D4B, CECR2, ARSG, ZC3H11D, FBXL7, PFN4, ARAP2,
TGM4, POU5F2, HMCN1, ALDH1L2, CFAP97D1, PIPOX, TMEM100, HTR3E, GOLGA6A, TEX19, TAL2, MCTP2, APC2, MAPK15, SKAP1, HOATZ, SLC19A3, FBLN5, TEX56P, BMP6, SHF, C8G, IL6R, NEXMIF, KIAA1614,
GLS2, ROPN1, FLT1, EMX1, AIPL1, ATP1B2, NPM2, ADGRB1, NEK5, FRZB, CT62, CHI3L2, CFAP299, KLHL35, NPPB, WBP2NL, LRRIQ1, CNGA4, ADAM32, FKBP10, SAMD14, NOX5, STKLD1, ENDOU, COPZ2,
RTBDN, MYT1L, SERINC4, CAV3, CENPS-CORT, AFP, B3GNT6, MMP25, LAMB4, WIPF3, CREB3L3, CLEC4A, CFAP157, GPR21, SRPK3, DQX1, KLHDC1, CIB2, RASL11B, PRSS42P, ADSS1, P2RY1, IRF4, FOSB, H2AC13,
CPA5, RNF157, PLAAT5, PRR34, RAPGEF5, KCNJ3, PRRX1, RPL10L, FOXE3, TMEM31, RPRM, MGAT4C, ABHD1, KLK7, RIPK3, ARHGAP9, CDNF, CACNA1H, SCRG1, RPS6KA6, PCDHA9, ZNF22-AS1, ZSCAN5B, TTC36, FBXL9P,
OLR1, MAL, ACY3, SAA2, HBG2, SLC6A20, TMOD4, CGB2, BEND4, NTRK2, CDHR2, DCD, IL2RB, WNT10A, ARX, NGFR, SPATA9, SLCO2B1, KLHL30, HAPLN2, PLCH2, DYNC1I1, FAM186B, EPN3
